Organism: Homo sapiens
Source: Harmonizome dataset LINCS L1000 CMAP Chemical Perturbation Consensus Signatures
Set type: small molecule perturbation
Association: gene-small molecule associations by differential expression of gene following small molecule perturbation
Measurement: gene expression by L1000 assay

Increased expression (201):
KPNA2, ATAD2, GLE1, SP4, TMOD1, TFAM, TUBB4A, PARM1, KIFC1, ARL6IP1, OLFM1, SYK, HERC5, MKI67, RAB14, CCNT1, ATOH1, CKAP2, PRPH, ZNF286A, GPM6A, CDK1, IFI6, PRRC1, CCDC47,
DHFR, PRAMEF10, KITLG, USP18, LMTK2, TOR1B, APMAP, PPP6C, HSDL2, RNASEL, KLHL29, CENPA, ATP2B3, TIPRL, PHOX2B, MOAP1, RNF139, MTDH, RSAD2, NOX1, MAX, RBBP5, PSMC2, PJA2, RAD54B,
DSCC1, PBX3, GRB2, TOP2A, CHAT, EPB41, IFIT1, RPIA, ANKRD46, RIGI, IFI27, AGO3, TNFRSF10D, STARD7, TPX2, FBXO9, MYH4, CEBPA, RHOT1, GLRX5, CRLF3, PRKACA, HMMR, DLST, KIF2C,
TSLIG3A, MTMR6, STMN2, RAD21, SYBU, CSTF3, ASPM, LMNB1, FAM163A, XAF1, RIC8B, KIF20A, ENTPD5, SLC9A6, EPHA4, NUDT21, SLC7A2, KCTD20, GAPVD1, LRRFIP2, CUL3, KIF15, NDRG4, TRIM37, ATP6V1A,
BLCAP, DNM3, PMP2, GNG3, KATNA1, RPS6KB1, CEP55, KLHL1, RNASET2, SYP, POU3F2, WNT7A, TEX2, UBE2W, COL4A3, BUB1, TCAF1, OSBPL11, TRIM23, SLC31A2, TARDBP, BEST2, B4GAT1, CCT8, CERT1,
DEPDC1, PPIG, IFIH1, NXPE4, ENDOD1, ISCA1, CITED2, TMEM183A, SUMO1, EPB42, CEPT1, FUBP1, ZER1, NOCT, SKP1, ELP6, DNAJC3, GNA13, NDST4, EFR3A, EIF2S1, CALB2, RAPGEF5, DIRAS3, PFDN6,
WASF1, ASF1B, NCBP1, ACOX1, RANBP6, PCMT1, PRIM2, ASNSD1, PCYOX1, CCDC15, ISOC1, PALS1, CCL14, TAAR3P, ELAVL4, AUNIP, IFI44L, SPRING1, APOC2, PPP1CC, ZNF44, SAP18, BLM, SPOCK2, KIF3A,
MT3, YY1, RTN3, ZCCHC2, MKRN2, CTSD, AKIRIN1, WT1, ASRGL1, DDX24, NCAPG2, CYCS, SKP2, TMCC2, CREG1, TIMM17A, RB1, OLA1, PCBP3, PSMD6, ATAD5, NDC1, PLEK, OAZ2, TDRD7,
HS6ST1

Decreased expression (201):
ARHGEF2, DUSP5, LRP4, TRIOBP, MLPH, ACVR1, PHLDA1, FHL2, FLII, FOSL1, TMEM258, SETBP1, CLCF1, INPP1, ZNF282, HSPA1A, PLPP2, FGFR1, TLCD3A, TM4SF1, NFATC1, DNASE1L1, SHMT2, LTBR, RIPOR1,
TMEM208, PXN, SLC38A7, BATF, STAT6, PXDC1, SFN, CHST11, TSKU, PMF1, GTF2IRD1, STRA6, MAGEA12, DCTD, FBXW4, PARP3, DRAP1, METTL25B, CAVIN3, HPN, KRT17, DNPH1, MICALL1, CUL7, THBS3,
RGL2, RGS20, TSPAN14, STAMBP, BHLHE40, VPS50, IGF1R, SOX9, CD63, PTGES, PHC2, SPATS2L, PDLIM4, KAZALD1, IL27RA, ADGRG1, PYCR1, SMAGP, S100A4, CTDSP1, NELFE, MANSC1, TP53I3, ORAI3, SPG11,
CDK4, TMEM268, IGF2R, KCNN4, CSNK1E, KRT14, MUC5AC, HTRA2, ITPR3, AMDHD2, ALX1, SSX1, CSTPP1, GPN2, GATAD1, FMOD, TJAP1, EML3, MLST8, KERA, TCF7L1, ZNF532, MSL3, IL2, PDZRN3,
ATP9B, TCF12, SEMA4A, TRIM44, RUFY2, TGFBI, BCAR3, BBIP1, SMARCC2, RCC1L, GNPDA1, CLIC1, PIGB, ITGB5, NCOR2, LIF, NOP53, METTL1, ITGA10, TMED1, SPON2, LRP1, HNRNPDL, TCF25, UFC1,
GSTO1, DNAJC17, TRIP6, ELK3, FXYD5, RTN4, VPS52, KRT18, IRAK1, MAP3K6, ROR1, UBASH3A, EVA1B, SLC4A2, TMEM185B, FBLN1, NFKBIE, METTL9, GALE, GUF1, TNFSF12, SERPINB5, SNAPC5, PPIEL, PIGO,
DMP1, DGUOK, SDC4, CTSL, ADGRE5, SMAD7, RHOQ, SLC38A6, DUSP2, CST1, TSC22D1, DNPEP, CYREN, BICC1, CAMTA2, TNFSF11, WDR13, AKR1B1, TMEM109, LAD1, ARAP3, PNKP, SRBD1, TRIM29, SNAI2,
NPR2, RTL8A, S100A6, PLSCR3, TMPRSS15, TTC31, BASP1, COCH, OLFML2B, DUSP4, S100A11, CAPN2, MTG1, ZNF236, SSR2, POLR3D, TBL1X, ZNF783, SSH3, EFS, IRS1, MMS19, ANXA11, AIM2, SEPTIN9,
SERPINB6

Set: BRD-K81463178
